Organism: Homo sapiens
Source: Harmonizome dataset Carcinogenome Chemical Perturbation Carcinogenicity Signatures
Set type: small molecule perturbation
Association: gene-small molecule perturbation associations by differential expression of gene following small molecule perturbation
Measurement: gene expression by L1000 assay

Increased expression (660):
GLRX, CTSL, DDX10, MTHFD2, POLD4, TXNRD1, GFPT1, CHAC1, LRP10, AARS1, SQSTM1, RAP1GAP, ALAS1, SLC7A11, DNAJB2, TRIB3, NUCB2, CARS1, PHGDH, AGR2, GARS1, EIF4EBP1, SLC1A4, CCDC92, ARHGEF2,
FYN, AVEN, EDEM1, SERPINE1, HMGA2, ECH1, VAT1, HMOX1, MSRA, PYCR1, ABCB6, P4HA2, ATF4, ABHD4, YARS1, UGDH, WIPI1, SLC67A1, IL1B, LOC128125814, PRAF2, CDPF1, ASNS, NQO1, CCNA1,
WARS1, EGR1, SLC1A5, INHBE, TRIB1, SYNGAP1, PSAT1, GTPBP2, CXCL2, FAH, ADGRG1, FBXL12, SARS1, CAMTA2, AKR1C3, SLC27A3, ABCG1, SHMT2, ACVR1, FAM50A, GRB10, STX4, TMEM59, SLC3A2, RELB,
TRIM13, MLLT11, SLC35A3, MAP1LC3B, MAN2A1, PCK2, GPX2, DHRS7, TES, PIK3CA, MARS1, NCK2, CHIC2, CEBPG, TWF2, TARS1, XPOT, ZC3H12A, CCPG1, GNB5, CALCOCO1, GID4, DNAJC12, SUPT3H, UBE2L6,
IER3, MYH9, VSIG2, SPG11, CDCP1, NIT1, PYGB, VPS8, LOC102724560, LARP6, DECR1, MYO5A, IGF2BP2, MFGE8, HERPUD1, SLC6A9, OGT, VPS13B, RBCK1, G0S2, CASK, CCS, ATP9A, NCF2, GSTZ1,
MYO1D, SQOR, SIL1, AVPI1, HMGCL, ATF3, HYOU1, H2AC6, RBP4, TXNDC15, DXO, BAMBI, AMZ2, FAM222B, FUT1, TNIP1, GPC4, TRIM16, RASAL1, OPLAH, GSAP, FBXW4, STX1A, LAMB3, CADM1,
RAP1GAP2, MID1IP1, CD55, NMNAT2, KCTD5, IGF2R, VPS11, ZMYM2, SERPINB8, FNDC4, ZRSR2, SECISBP2, TIPARP, MAP3K20, CHMP4B, FAXDC2, SSR4, BRAF, SHC1, AKR1C1, PLEKHM2, HDAC4, GPR153, VPS37C, LTBR,
ARHGEF5, NMRK1, OSGIN1, ZPR1, ARMCX3, LOC114841035, PTPN4, CLBA1, STC2, ERCC1, DYNLT3, APBB3, ITFG1, CDC16, EIF4G3, OPTN, ALOXE3, AMPH, MAP4K4, RABAC1, GPC1, HBEGF, SEC31B, RBKS, FICD,
FDX1, COLGALT2, NPDC1, DLGAP4, UGGT2, PHF20L1, NADSYN1, GAA, SYNE3, ITGB5, LHFPL2, ATP2B1, PLD3, INPPL1, B3GNT3, NARS1, CYP11B2, WDR7, ARID3B, SIN3B, EIF2B4, BSDC1, AGBL5, TSG101, CDK5RAP3,
STX8, NAT9, DIXDC1, MARCHF3, SLC35A1, SLC50A1, TECPR2, DCSTAMP, IL1A, TALDO1, NOL3, ACTC1, ARSA, UNC5B, ZFAND1, YIPF1, MAST4, TM7SF2, STXBP2, METTL25B, OXSR1, SLC12A8, PLAG1, HDLBP, ATP6AP1,
DNASE2, EMC7, FOS, MLPH, CSRNP2, CCDC90B, THBS3, EGR3, CUL7, PYCARD, PDE8B, NPTXR, ST6GALNAC2, MACF1, YIPF3, PDGFA, IFRD1, HEXB, MEF2A, IDUA, STUB1, MAGED2, STBD1, WFS1, CDIPT,
MAFG, NALF1, PGAP6, PPARG, CHGB, FOXO4, CYP4F11, ZFP69B, NFE2L1, ATF6, TRPA1, TMEM39A, LY96, PJA1, LPGAT1, ANKRA2, FLOT1, HIVEP1, CUX1, SPSB1, R3HDM2, TIMM22, SHC2, MAP1B, COL7A1,
CEMIP2, ANO10, DNAJC3, GOLGB1, LYPLA1-TCEA1, GDI1, MANBA, SPINT1, TSKU, PPP1R13B, GOLT1A, S100P, ACOT13, MRPS15, HIP1R, GALE, KCNK3, CERK, FHL2, ZNF354A, KCNJ6, FAM114A1, OR1D2, NRBF2, BCAS3,
DCUN1D2, SMARCAL1, MXRA5, E2F5, SIK3, TAOK1, CA6, IFT20, RSF1, SLC35B1, PORCN, CREB5, VEGFA, NTS, EPHX1, ABCC1, PPCS, NPPA, TPBG, DOCK1, MBTPS1, BCAT1, TFE3, TGFB1I1, TOX3,
GRIN2C, CRELD2, PNPLA6, AHNAK2, PACS2, MICU2, ABCC5, IER2, EFR3A, TRAF5, ETS2, WHRN, SLC38A2, IL21R, COPG1, IQCB1, SHC3, POMT2, KATNIP, SH3BP5, SLC35G2, LDOC1, SLCO2A1, DUSP6, STN1,
H1-0, PEDS1, SLCO3A1, MMP1, MAN2C1, SEMA3G, ITGA10, WNT11, DDIT4, RBP3, ARHGEF7, LCK, HAGH, PLP2, GALNS, SRP14, NRCAM, TRIM45, CTTN, SEZ6L2, NRDC, NCOA3, PTBP2, CXCL3, ZNF516,
OSBP, TVP23B, ICAM4, MYO16, OSBPL10, BAZ2B, HYAL4, EMC3, ESYT1, ANKRD11, GABARAPL2, SEMA3B, VSNL1, AMT, LOC124904942, AP1M2, ATP6V0A1, GK, ATG13, IQSEC2, HECTD4, XYLT1, EML2, TM9SF3, CYP26A1,
HSD3B2, RAB32, FABP3, TMEM53, USP9X, DOK7, DNAJB9, PLAU, MSX2, PPP2R5B, TM6SF1, BICDL1, MUC13, SEMA6D, CES1, CD82, BCL2L2, ABCC3, PINK1, KLC1, ASAP2, PLA2G4C, TRADD, ATP4A, ACADVL,
SLC6A14, SLC25A6, TNFRSF12A, EPAS1, HSPA13, OS9, PLCB1, LAX1, CARS2, ATMIN, DHRS4, GRN, RNF103, DOCK6, SEMA4A, PLEKHB1, DIAPH2, MFSD6, NOMO3, PARK7, SLC12A6, NDST2, SH3GLB1, BCAS4, CPT1B,
GBE1, TGFBI, HAX1, FCHSD2, VEGFC, FGF9, PF4, ZNF768, MNT, GSDMB, PTPRE, PTGS2, LRRFIP1, KIF5A, RUNDC3A, PRSS53, CYBB, CEP170B, NEBL, CTF1, IL37, WFDC1, PALM2AKAP2, IFT88, DLX2,
BRD1, PLA2G7, PGLS, CNNM2, SEL1L3, KCNJ3, VPS9D1, PACSIN2, DHX32, CNMD, IL15RA, DYNC1H1, GMPPA, CYTH2, PLPP3, TBC1D22A, SYT1, TNFSF4, HHIPL2, LOXL1, RRAS, TTC17, GABARAPL1, CYB5R2, HDAC5,
BPTF, PRR36, TAGLN3, DSE, NKAIN1, LMTK1, IRS1, MTSS1, FHIT, RNPEPL1, SERTAD3, CYP27B1, LOC107985101, ETV5, PLEKHG3, SOX3, LMF1, CSF2, SPINT2, HERC2, NUPR1, NDRG1, PPM1H, SPOCK1, RNF170,
BABAM2, TBCB, LPO, TIMP2, HSPA1A, CABYR, SLC30A1, VPS39, RNF10, NOSIP, MGLL, ADH7, STT3A, HEG1, AGA, BLVRB, HBG1, GDPD3, MACO1, CDKN1C, PLCXD1, PIEZO2, ITGB7, SEMA5A, MIDEAS,
MRPL57, RNF128, NOS1AP, MAFF, NGLY1, PIR, CRELD1, HOMER2, RUSC2, PRND, CYP11B1, NT5M, TSC1, NPC1, RNF39, FGF12, AGO4, TERF2IP, PSPC1, IL36RN, APOL1, ATM, AGPAT4, PRDM14, LITAF,
ASS1, ATP2A2, SLC25A13, PLPP2, RAB3GAP1, ELL2, RPS6KA2, LOC127933115, KDR, TCIM, CBX4, FZD6, TMEM94, SHARPIN, NGRN, KCTD14, SLC35E2B, ULBP1, PLXNB3, WNT5A, STUM, SNCB, HSPA9, STC1, FSTL4,
SCG5, HPCAL1, GCLM, SPEG, EFL1, ITGAV, CDC42BPB, SERINC3, BTG1, SHISAL1, LOC122526780, KLHL21, METTL22, TCTN1, TACR2, RB1CC1, ECI1, CDC34, VEZT, RAB4B, IL33R, N4BP3, MICAL2, AMIGO2, VIPAS39,
ZFYVE16, HTATIP2, CCL11, KIF17, PPIB, KCMF1, JARID2, BMP6, UNC13A, GATA3

Decreased expression (819):
UBE2C, CCNB2, CDC20, DCK, CCNA2, CDC45, KIF14, POLE2, KIF20A, PCNA, CDK1, STMN1, PLK1, AURKB, HOXA5, PSRC1, BIRC5, MAD2L1, MYBL2, KIF11, DLGAP5, SUV39H1, TOP2A, NUP85, KIF4A,
MCM3, RFC2, CDCA3, RACGAP1, ASPM, HACD3, ASF1B, RGS2, YKT6, NUSAP1, AURKA, NCAPD2, LMNB1, GINS2, PBK, HMGB2, CCNF, TPX2, MCM10, UBR7, NCAPG2, FEN1, ZWINT, TTK, NEIL3,
HJURP, TACC3, KIF18B, CENPA, SHCBP1, TRIP13, LBR, FBXO5, NCAPH, FOXM1, CCNB1, PARP1, PARP2, EXO1, TK1, NEK2, SPC25, CDC6, DTL, PRC1, GINS1, DEPDC1, FANCI, BRCA1, KIF23,
CDCA8, MCM7, CEP55, DSN1, CDKN3, HMMR, KIFC1, KIF15, RPA3, RFC3, SMC4, POLA2, OIP5, CD320, FIRRM, DNTTIP2, CENPU, MCM5, CENPN, ERCC6L, TMPO, SPDL1, NDC80, RAD51AP1, CENPM,
ADRB2, VRK1, CHAF1B, NUP93, PIMREG, PRPF4, MCM6, MKI67, RBL1, FABP5, ZWILCH, DHFR, HAT1, PARPBP, GTSE1, CENPE, MCM4, RRM2, RRM1, MIS18A, LSM3, TROAP, CENPI, GINS3, DBF4,
CDK4, SNRPE, SNRPA, GTF2A2, ORC6, SPAG5, PCLAF, OXA1L, GEMIN2, CBR3, EZH2, TIPIN, CHEK1, SNRPF, LSM5, NCAPG, H2AX, PSMG1, CKAP2, PLK4, RPL39L, CDT1, DNAJC9, MELK, CDC7,
ARID4B, UXT, COQ3, POLD1, CHAF1A, GPR88, ANP32E, HMGN2, KIF18A, ARHGAP11A, CENPF, SNRPA1, UQCR10, SKA1, TRMT5, MSMO1, NASP, GTF3C4, RFC4, GAR1, HMGCS1, POLE3, RBM23, DONSON, PPP2R3C,
SAP30, HOXA4, B4GAT1, CYCS, KIF22, YEATS4, SNRNP25, CDK7, PPP1R8, ADISSP, BZW2, POLR1A, ECT2, CTNNAL1, RPIA, BAG3, EBNA1BP2, TRIM28, NETO2, SRSF2, H2AZ1, BRIX1, GPSM2, CKS2, WDHD1,
HERC6, GTPBP8, GMNN, RPP30, HDAC2, SLC25A10, NUP155, RBM14-RBM4, TUBB4B, NUP107, SNRPD2, CBX3, SRSF3, EXOSC9, DTYMK, NUP133, HMGN1, EIF4E, WRAP53, RFWD3, CDK2, NUP62, WDR76, USP1, PRPF31,
CSE1L, ATAD2, NUP43, TUBA1B, RAB33B, BARD1, LSM6, CDC25A, STIL, RFC5, MSH2, PRR15L, HNRNPF, C1QBP, DNMT1, PDSS1, SMNDC1, PPP2R5D, POLK, PSMA2, CDC25C, PRRG4, NAT10, FKBP5, CKS1B,
PAFAH1B3, UBE2S, TBC1D10C, PPIH, PTTG1, TIMM8A, ZDHHC6, NCAPD3, ARL6IP1, SLC37A4, ITGAE, UCHL5, MTA2, TP53RK, CLN6, NDUFS3, ZNF83, CRIPT, SUPT16H, HMGB1, ZNF207, XPO1, TMEM109, POLR3K, TTYH1,
BLM, TRAIP, MRPL12, EFEMP1, RLIG1, ZMYM1, DDX39A, CSTF2, SNRPG, MOCS2, TOMM34, RMI1, BORA, EIF4A3, CENPS-CORT, TAF5, PSMC3IP, ANGPTL7, S100A8, ITGB3BP, SRSF7, NSD2, UNG, MRPS2, SOCS5,
SLBP, BID, SLC9B2, PLSCR1, NEDD8, NUDT1, LRIG1, TDP1, PCMT1, CDKN2C, TMEM33, RAD51, TSPAN4, PMPCA, CEP76, CROT, SHQ1, CENPX, SF3A3, PHTF2, FASTKD3, POLR2F, TRA2B, TSNAX, PEX3,
NEMP1, BAZ1A, SDHAF3, LAMP5, MCMBP, DERA, NUP54, DEXI, ABCE1, ELAC2, CISD1, CCNC, DSCC1, POLR1G, HMGB3, KDM1A, HOXA2, LSM2, FXN, MRFAP1L1, CUTC, NLRP2B, CACYBP, COA1, ARHGAP15,
RAD54L, LARP7, KIF20B, PDLIM2, E2F1, NUP205, HNRNPA2B1, TYMS, KNTC1, ZW10, SESN1, MGP, RUVBL2, NT5DC2, YARS2, RNASE7, TOR1AIP2, FGFR3, BANF1, AQP4, TSPAN6, RPP25, CEP192, NAA15, NUP160,
PFAS, CHEK2, RCC1, CPNE3, SNRPB, USP39, CBX1, ANP32A, SEM1, CDC23, POLA1, AUNIP, ALDH7A1, HELLS, TUBA1C, OSGEPL1, BUB1, BPHL, FUS, DHX29, POU3F2, RAB5C, GYS1, MRPL39, MRPL19,
ELOVL6, PTMA, IDI1, DNAJA1, LRRC40, EMP2, MLC1, DEK, UBXN8, ARHGAP19, SPTLC1, SRRM1, FBL, JPT1, KRT13, GLOD4, TTF1, HSPE1, TFAM, GEMIN4, TMEM106C, HOXA1, CENPQ, TTI1, TFDP1,
NDUFB6, FAM111A, SRMS, XRCC6, KIAA0586, TP53, TTC33, MRTO4, FASTKD5, MLF1, TEDC2, PTGES3, HNRNPR, MRPL17, PUF60, ZNF143, ANO3, MAB21L2, CD81, RTL10, ISG20L2, SSNA1, METTL17, PRMT5, MGAM,
ELAVL1, XPO7, TCP1, YTHDC1, NUP37, MYCBP, RUNDC3B, INTS12, FANCG, PALS1, ATRIP, THAP11, SLC25A46, TIMELESS, FCF1, E2F8, HNRNPM, BACE2, CAPZA1, LGI1, HNRNPD, MAPK1IP1L, NOAZFP, NPR2, SEPTIN7,
FBLN5, KANSL1, TEFM, LAMTOR3, DHX15, SLIRP, ECD, DUT, RALY, GPS1, TFB2M, RNPS1, AHSA1, C2CD5, CAMTA1, TTI2, PNPO, PA2G4, S100B, SNRPD3, MRPS17, POLR2L, TM7SF3, FBXO3, ENOPH1,
NIF3L1, MED28, HAUS4, GPD1L, GAMT, SNRNP40, HAUS6, HADH, RINT1, DDX46, CCT5, ORC3, PNRC2, DBR1, PMP2, PAGR1, BUB1B, ADGRB3, SPARCL1, TEAD1, GEMIN6, KLHDC8A, LOC128966597, URB2, ECHDC1,
PSMD1, PDCL, HOXC6, HIRIP3, PYDC1, TRAP1, ASCC3, SLC19A1, BICD2, NOL8, POLE, FBXW2, PLP1, FN3KRP, WDR3, BOLA1, XRCC5, TEX10, MICB, KPNA2, PLK2, HNRNPA3, TMEM255A, TUBB6, TYRP1,
PGAM4, URM1, PSIP1, GCFC2, MRPS34, NDC1, PPP2R1A, HEXIM1, CSTF1, HSPA4L, SS18L2, GLO1, PSMC3, APOBEC3A_B, MYBL1, HMG20B, FANCA, HSPA14, CAPN15, BCLAF1, YWHAH, TXNDC9, ELSPBP1, TCERG1, LOC102724594,
EXOSC2, INCENP, JPT2, ILF2, TIMM23, POLR1F, ESPL1, NR3C2, BLMH, PAXIP1, SNU13, CAND1, RANGAP1, TUBA1A, DDB2, CDC42EP4, CAPRIN1, NIP7, LSM4, NOLC1, H2AZ2, EIF4H, ZBTB24, PRKD3, ARHGDIB,
STARD7, TMCO1, ZNF175, QRSL1, ZFP37, MSH6, SIGMAR1, MED21, PSME2, RAB11A, BBS10, REEP4, NELFB, MDC1, HOXC4, RAD54B, DNAAF2, ZNF227, TSPYL5, EIF2S1, NKX2-8, MPHOSPH9, TOMM6, TCOF1, RUVBL1,
ZFP30, SPPL2A, BCS1L, HPS5, NKRF, HOXA7, TUBB, S100A2, PSMA3, ISOC1, NCS1, PAICS, KRT4, MTHFD1, CHRNA5, PLEKHA4, NOC2L, HOXA10-HOXA9, APH1A, BBS7, RNF38, KRT14, ABCD3, SF3B3, GSTM5,
ELP4, NR2F2, HOXA6, SNX5, MRPL16, TOMM22, POLR2B, CCT6A, RAD23B, CRLF3, KANSL2, COQ2, NDUFA8, COMMD9, VBP1, SMAGP, SLC1A3, EIF2AK2, LY6D, PNN, MEX3D, CCNE2, EXOSC10, EFHD1, WDR83OS,
TSPYL1, SMIM8, PEX26, CWF19L1, NAALAD2, GABPA, G3BP1, LDHD, ARF5, YTHDF2, TATDN2, PXMP4, CABIN1, SF3A1, TMEM9B, KIF2C, SLC3A1, DEAF1, PSMG2, RPS26, NFIB, GALP, DPM1, DARS2, GPN3,
DFFB, CDKN2AIP, POLR2D, NDUFA3, DCAF15, EDNRB, NELFCD, YJU2, NDUFB3, COCH, SLC25A40, KHDC1L, ICOS, SFXN1, STOML1, CA9, HS6ST1, DAG1, DNAJB1, CCP110, NR2F1, TMX1, SF3A2, CASP8AP2, MAK16,
ACTR6, ISOC2, NDUFC1, IFIT1, ELP5, POLR2K, CCT8, ING3, GCA, PSME3, DAZAP1, NUDT15, CERS1, TOMM20, MPHOSPH10, DNAJC8, ATAD5, ATP1A2, HSF2, LRP3, PALB2, RNF138, HSPB1, LIFR, U2AF2,
DDX54, IPO7, RBX1, TDG, HILPDA, GTF2H5, POT1, SLC2A4RG, RGS9BP, SLC27A5, SMARCE1, ATP5MC1, GGCT, WDR82, TAF15, RBBP4, NOP16, UMPS, CSPG5, PSMC4, DNA2, VTA1, CDC42, TRIM6-TRIM34, NAP1L4,
PIK3R3, COMMD3-BMI1, MRPL44, SRSF1, SELENOW, VDAC3, EMC9, AMDHD2, SETMAR, LGR4, RYR1, TMSB10, IFITM3, RABL6, POLR1B, PLSCR3, RBMX, DPH2, NUDT6, CRNKL1, COIL, SYPL1, MAP3K6, PLS1, MRPL42,
NUCKS1, RTF2, NCBP1, ARPC5, AP1S1, JMJD6, KHSRP, CETN3, ADD3, RASSF1, SGK1, CYB5B, EPB41L2, SNUPN, UTP20, PAK1IP1, PSMC2, POLR2H, CSTF3

Set: CRCGN016_MCF10A.WT.HP_24H:E19
clotrimazole 98.79 um perturbation at 24 h in MCF10A.WT.HP (Carcinogenome)
